Organism: Homo sapiens
Source: Harmonizome dataset NIBR DRUG-seq U2OS MoA Box Gene Expression Profiles
Set type: drug perturbation
Association: gene-drug perturbation associations by differential expression of gene following drug perturbation
Measurement: gene expression by RNA-seq

Increased expression (331):
UPP1, MT2A, HMGA1, ATP6V0B, SSR3, SLC3A2, HRNR, TGM2, TIMP1, KISS1, MFSD2B, SMAGP, EIF4EBP1, KRT18, AUP1, TM4SF1, ESM1, ZNF593, MMP3, KRTAP2-3, RPS19BP1, SPNS1, SPHK1, KCNMA1, VGF,
SYTL3, ITGB5, PSMD2, SNU13, GLRX, ATF4, MYEOV, CLIC1, IMP4, MT1E, ETV4, SDC4, SCG5, FOXD1, EXOSC4, HSPA8, TRIB3, BOP1, PFN1, PHB2, CD59, NIBAN2, PLEC, SRMS, RPL37A,
RPL38, SLC1A5, PLPP2, GSTO1, PES1, HSPA1A, EBNA1BP2, GADD45GIP1, SLC25A37, TOMM5, PLAUR, SLC52A2, MTLN, FOSL1, EIF3G, PFDN2, NAA10, MRPL12, NHP2, SIGMAR1, CCN2, SEC61A1, TXNRD2, PHC2, SNRPB,
NME1, TUBA1C, TPST1, ADRM1, RHOC, TOMM40, CD44, YDJC, EEF1AKMT4, SLAMF9, NOP16, CD63, LY6K, GPATCH4, RHOF, MDH2, AURKAIP1, RPL35A, SAA2, CLMB, NPM3, KRT34, CCT3, EIF3D, KIFC3,
DVL1, MRPS25, ALPL, IFRD2, EIF6, DCDC2C, WDR74, RPLP2, OSBP2, POLR1D, CCL3, G0S2, RPL41, CAMK2N1, LINC02762, NLRP3, GALE, TRPV2, CYSTM1, DNMBP, ZNRD2, PTX3, BUD23, MRPL15, CCDC85B,
COX6B1, UBC, FXYD5, TRPM2, MT1H, TIMM13, LAMTOR1, CDC42EP2, EMP1, VSTM1, UBA52, NNMT, PDLIM4, LSM10, SNRPC, KCNN4, EMG1, IL24, GDF15, NOP56, PPP3CA, JMJD6, ROBO4, LY6E, PPIF,
DDX56, YRDC, ARHGAP22, FAU, RER1, SHISA5, RSL1D1, OCIAD2, PQBP1, SH2D5, FGF1, TMEM158, MRPS2, POLR2F, FASTKD4, AIMP2, UCK2, COL13A1, MRPS34, MAFF, ARHGAP18, GPANK1, ELOVL1, CACNA2D4, AP1S1,
TMEM147, DCBLD2, CTU1, ZNF598, MICOS13, POLE3, LAMA1, ZFAND2A, TTC9B, EXT1, LETM2, RFTN1, TNFRSF12A, C8orf33, PPY, TRNP1, RGMB, SH3BGRL3, CCND3, LAMB3, S100P, PLAU, CCNI, TEAD4, MYC,
DPH2, HGS, HSPD1, CAPN2, CSNK2B, TOMM22, NEDD4L, MRPS17, DRAP1, TXNL4B, MRPL36, GAPDH, DMAC1, TRIM25, GOLT1A, MYL12B, TXNL4A, TMEM205, TMBIM6, EXOSC5, DCLK1, RRP9, CIAO2B, TMSB10, BOLA2B,
HSPA6, MDFI, MT1X, NDUFB9, EPHA2, OAF, NSUN5, GPR137, BRIX1, NOP2, SERINC3, ATG101, MAPKAPK3, EIF3C, EMP3, TATDN2, ANXA1, ZYX, PRMT1, SLC43A3, CLUH, APRT, ARC, ANOS1, HNRNPF,
CTPS1, SPRR2D, TRMU, RANBP1, MRTO4, MMP9, MAP2K3, MRPL4, RBCK1, HPCAL1, MPP4, PLK3, LSM2, TPD52L2, KLF16, CASP4, ARPC4-TTLL3, MRPL24, POMGNT1, PSMB7, PEA15, NDUFAF2, WNK4, TRAP1, EIF5AL1,
SDHB, NOP10, STOML2, RNF145, SLC25A19, PSMG3, EFHD2, SCAMP3, SSR4, AREG, PLEKHB2, SYNGR2, RUVBL2, RPL19, WDR46, ASB6, RPS15, RPL37, CLPTM1, PYCR1, CNPY2, IL11, HSPA4, QSOX1, TMEM109,
GPR176, INSL4, LBHD1, ITPA, YIF1A, PSMG4, SLCO4A1, GNL3L, RRP12, ANTXR2, NME1-NME2, LPXN, WDR3, RNASEK, EVA1A, TIMM50, PRR7, CLEC11A, PSMB3, BOLA3, XAGE1A, NCLN, SPRED3, RPS21, TSPO,
DMKN, PLOD3, UTP18, C11orf24, ETV5, TMEM200A

Decreased expression (305):
TMSB4X, MAGED1, PDLIM1, CLPTM1L, TPM1, CRYAB, EDN2, GSN, COL1A1, LOXL4, JUND, TNNI3, HSPB1, ERG28, CSDC2, FSTL1, STMN1, CXCL14, CPA4, MDK, CLU, PDXK, C1orf198, HAPLN1, LMCD1,
KRT17, SMIM29, GSTM4, HDAC5, DHCR7, DNAJB2, FXYD6-FXYD2, NFKBIA, PCLO, IMPA2, RARRES2, RRM2, MYL6, APLP1, ARF5, MAB21L4, TMEM37, AP1M2, COL16A1, RAB11FIP4, RBP1, CNN1, SYNPO, WNT11, ADGRG1,
MARCKSL1, ANXA8L1, RPS4X, SPARC, SCD, LAMA5, GXYLT2, SSC4D, LPCAT3, PINK1, UCP2, TMEM106C, TNNT2, IDH2, GADD45B, NPPB, MXRA8, OLFML3, NXN, ARHGEF40, MUSK, CITED2, NREP, TIMP3, CDKN3,
MFAP2, GNAS, MMP24, LRRN1, SUMO2, PDLIM7, PCLAF, FOXS1, RAB26, IGFBP5, MSMO1, TRIM16, ALDH3B1, PALLD, PFDN1, LOXL1, NAP1L1, ZXDB, CDKN1C, SLC12A7, CXXC5, KRT80, ALOX5, MXD3, RNF187,
APOBEC3B, BABAM2, BMP4, ACTG1, TPGS2, ABLIM1, DDB2, SOX4, CLDN4, TMEM255A, AKR1B1, SVBP, RHOBTB3, FKBP1B, PLCD1, NPC2, TNS3, PHPT1, AMPH, TNNT1, TCP11L1, TMEM98, LONP1, KTN1, RPS27L,
CD70, LRRC37B, FDXR, UBL4A, SERPINH1, CRIP2, TP53I11, METRNL, YWHAQ, CENPM, NDN, RAB43, ANXA10, SYNGR3, SNRPN, BIRC5, DEPP1, DHRS2, ZNF467, PDK2, ECH1, NANOS3, FOLR2, ACKR3, EVL,
RAB7B, TK1, WFS1, CREB3L1, CNPY4, KREMEN2, PLCXD1, HDLBP, SDC2, RPS16, POTEF, STAT3, CALM2, PTRHD1, PHGDH, DYSF, CMTM3, RASA4B, FDFT1, KDELR3, RNF5, AKR7A2, LARP6, LAGE3, PAFAH1B3,
PARD6G, RIPOR2, WBP1, AKIP1, MAP1B, JPH3, PTMA, ABHD12, NINJ1, TNFSF9, PDZD2, CDKN2C, CRABP2, EMID1, EEF1A2, LDLRAD4, TCEAL2, RHBDL3, WNT6, TRIM37, ARL6IP1, RAB15, SDC3, DCTN2, TAF11,
GPC1, ARL8A, SEMA3B, SERPINB6, EFNA1, MICU1, SH3BP5, KRT81, SMPDL3B, PPDPF, FADS2, TIAM2, PLAC8, GSTZ1, SPTAN1, FBXO2, HSD17B4, SOCS1, MINDY4, REXO2, MAGED4B, GLS2, LMBR1, TUBA4A, RCAN3,
PGM1, SMAD6, PCYT2, ZCCHC24, COL5A1, GLI2, RPL11, ADD1, MMP23B, HBP1, SLC25A1, TMSB15B, HES6, FAM114A1, C1QTNF12, SCARA3, TUBB2A, MYL9, ESYT1, RNASE3, CLIC3, KDM1A, KIF3C, SREBF1, SLC22A17,
ENAH, NUCKS1, ARVCF, DCBLD1, ADGRB2, FTL, KANK2, CDKN2D, ATP6AP1, ABHD4, LPAR5, NOTCH3, AXIN2, SSBP2, SYNGR1, UBE2L6, PIK3IP1, SHOC1, MELK, VPS72, SRP14, SYTL1, SPG21, SEPTIN6, FHL2,
TMEM200C, RPS11, C1QTNF2, GLIPR2, BIRC7, MN1, ST3GAL5, LIMS2, ID1, CNN2, TRAPPC1, CBX1, TPT1, BBC3, VAMP1, IRF2BP2, PDCL, CTXN1, YPEL1, PLEKHO1, PIF1, HRCT1, ARL3, PER3, FGFR2,
ADI1, DOCK2, QPRT, IFNLR1, F2R

Gene set: BE-90-YK54_10uM
Dose=10uM, 7-Methoxy-2-oxo-8-propyl-2H-chromene-3-carboxylic acid (4-aminomethyl-phenyl)-amide, Lysophospholipid edg1 (S1P1) Receptor Agonists targeting S1PR1 (Novartis, 16752744)
Link: https://pubchem.ncbi.nlm.nih.gov/compound/16752744
